# LITAF (DataSet_03_309)

Organism: Homo sapiens
Source: KnockTF
Method: differential expression after knockdown or knockout of a transcription factor or cofactor; direction is not given

Most changed genes, in the source's order (500):
ZNF595, LITAF, NFKBIZ, RASEF, HCK, H1-5, HLA-DQA1, INHBE, PLEK, TNFAIP3, MEIOC, CD80, CXCR5, ADM, MS4A1, PIM1, SLC22A3, RELB, CCDC152, ATP8B1, MAP3K8, LOC284837, ICAM1, SPP1, ASB13,
AICDA, EGR2, SLC6A16, C7orf57, PTGER4, FAM106A, LCK, BNIP3, TAGAP, GALNT11, TMCC3, SYTL1, BIRC3, LTB, ZNF160, POM121L8P, CD83, UACA, IL40, ZNF480, DLGAP4, QNG1, PFKFB3, RRAS2, ERN1,
ZNF532, COL1A1, F13A1, H1-0, ATF5, ASS1, ADAMTS6, NFKBID, NSUN7, LDLR, ZNF721, PGF, MALAT1, IFT70A, FBXW12, NOD2, SOD2, PKHD1L1, RNF11, CYFIP1, SLFN5, PMCH, FCGBP, KCNS3, HNRNPL,
ENAH, MZT2B, HOXC10, HMGCS1, IDH1, ZNF468, RP2, TMEFF2, RFPL2, KREMEN2, EIF3C, SWAP70, ACTR3BP2, TUBB6, SLC25A16, ZNF283, SLC35E1, KANK4, NPTX1, OPHN1, IFT70B, RPS11, KCNJ2, BAIAP2L1, SPTA1,
C11orf96, SCD5, RASGRP3, AKAP12, POTEM, SET, ZIC2, HMGCR, FAM161B, XRCC2, OPTN, MYBPH, EIF5A, PDCD4, LOC100129917, NFKBIE, ZNF611, TMEM212, CETP, NIPSNAP3A, NSDHL, CMBL, ATP6V1G2, SLC2A1, FCRL5,
TRIB3, RAG2, LEP, HTR2A, RAPGEF1, DNAJB2, SH2D4B, MTPN, NEXN, ABHD15, CABLES1, ADAM9, RPGRIP1L, TP63, PPP1R16A, CD40, NFKBIA, SFTPB, JUN, ABCA1, RNASE6, TMEM140, RNF183, FAM185A, SLC43A1,
TSIX, LOC100190986, NLN, TTC8, THRSP, GML, NSF, SAXO2, STT3A, PITPNM2, PIK3R3, RNF187, EGLN1, MIR17HG, PCDHGA8, VPREB1, FAM167A, P2RX7, NCKAP1, ZNF808, NFKB2, SLC16A14, FAHD1, LAT2, KLRC3,
ID3, SPNS3, CEP70, FAM184B, FAS, DHCR7, KDM3A, ZNF547, DLGAP5, CD69, ANKRD7, IER3, MS4A7, GTF2H3, ZSCAN5A, SIGLEC15, DACT1, PDPK1, CLDN12, TRIM55, PNP, CCNB1, ANKRD29, DEFB108B, IFIT1,
TAS2R10, AMIGO2, FKBP7, CASQ2, ZNF670, FGF9, SYNGR3, FASTKD4, ARHGAP5, PLEKHG4B, GLUL, FCRL3, CRYBA1, CYP4A11, ATF3, DSE, ZC3H7B, ARL4A, TUFT1, ROR1, ANKRD37, DUSP16, SESN2, IL21R, AASS,
CARNMT1, CYB5R2, GUSBP1, TST, PANX1, DLEU2L, SACS, HAR1A, PTCHD1, IDI2-AS1, TUBD1, PRL, LIMD2, HMGN5, DBT, PDZD8, SLC39A4, KIF20A, RTKN2, SLC26A4, PODNL1, ANKRD46, RBAK, SRGAP2, CENPE,
MME, CLGN, FAM174A, SAMSN1, DNAAF10, LTA, ANKRD36BP2, CITED2, DEPDC1, APOL3, TIMM8A, MEFV, GBP1, B9D2, NUDT9P1, CHST11, DOCK7, GLA, IL4I1, STS, HDX, MIR302B, HOXC6, MRPL50, DEPDC1B,
STARD4, SCD, GBP3, KIF14, CDK13, WNT10A, SUV39H2, KIN, AARS1, LYN, SQLE, DUSP10, CDKN2B-AS1, NEK8, KIF20B, UMODL1, TXNIP, KCNQ5, SLC39A9, RNFT1, FCRL4, FRAT1, WNT5A, GPR22, SPA17,
SLC30A1, DDIT3, BHLHE40, CTNNA1, ZNF256, AGAP4, SNRNP200, ZNF57, SLITRK6, STAT3, IFITM2, SLC19A2, ATG16L2, HMMR, ICAM2, DNAH3, ZNF439, CMTM8, DNASE2, MYO18A, LIPT1, INTS6L, C16orf54, DAPP1, HOXA1,
CDK5R1, GAPT, DPCD, LILRA4, NDRG4, BUB1, ADGRB2, ALPK1, CCL4, SCARNA17, FREM3, PVRIG, SLC16A6, GLRX, CMKLR2, ECT2, STX10, OSR2, KISS1R, WRN, FOLH1, LOC100132077, ACADSB, GGT1, STAM,
HNRNPH1, ZNF880, CEBPB, AP1S3, DNAJA1, PSRC1, LRRIQ1, ARPP21, FGF7, PRKX, GALNS, ZNF134, KLHDC8B, DDX59, ANKRD13C, SHPRH, PON2, LGALS8, CAPSL, NR1D2, TMEM154, DPEP2, CBLN3, TTK, TLR1,
RAP1GAP2, HCST, CD70, ZNF383, RFTN1, CYB5D1, ZKSCAN5, CDCA2, SLC2A5, TFEB, BAG3, ERO1B, ZNF823, POM121L9P, SAMD9, PECR, LGALS3BP, HBEGF, INTS2, TMEM125, ARHGEF1, CLIP2, TUBA1A, MYO1C, AGAP9,
GALNT7, NFKB1, CXADR, SOCS5, ELK3, RSPH1, ALDOC, E2F1, PUDP, LOC100240734, RPL27A, POFUT4, VAMP3, TIGAR, SRFBP1, UEVLD, HEXIM2, PTGR2, IL10RA, ACMSD, ADAM33, HPGDS, HSPH1, SACK1D, KRT18,
TFAP2D, MLXIP, SRGN, PIGW, CTNNA2, WARS1, PLK1, ZBTB33, SLC25A1, UGDH, NIP7, ZNF813, RGS3, HLA-DQB2, PRR18, STAC3, FKTN, GPHN, PIK3CG, P4HA1, SORBS1, LOC100132356, SNORA37, DUSP14, CDK5,
RFPL1S, HIBCH, CIMIP5, INPP5F, MID1IP1, DRAM2, KIF18A, LEO1, CYP3A5, CEP76, TMEM9B, RFPL3, CLASRP, NRM, ZNF684, MED17, GLCE, CSRP2, NUDT13, LIAT1, LRRCC1, GNL3, LDAF1, LDHA, TOB2,
ASPM, LGR6, ZNF143, SLC6A9, ANKRD36B, NXN, RND3, WDR76, CDC40, TPI1, CD84, CTH, TNR, PCK2, VPS36, LAMB2P1, ARL6, KLHL32, MCM9, ZNF138, GANC, KCNH2, ZNF35, HBD, SPICE1
